Gene set: Brafca Cdkn2Af Arf6Q67L Tumors GSE129392 1
Species: Mus musculus
Database: Enrichr library RNAseq Automatic GEO Signatures Mouse
Study: GSE129392
Set type: genes differentially expressed between conditions of a GEO RNA-seq study

Up-regulated or higher (250):
1700012B09Rik, Abca3, Adamts8, Agl, Ahctf1, Ahnak2, AI464131, Akap6, Akt1, Ammecr1, Ankrd13c, Ankrd55, Arhgef28, Arpin, Atp8b2, Atrnl1, Bin1, Bmpr2, C2cd2l, Cachd1, Cacna2d3, Cand2, Capn2, Cdc14b, Cdh11,
Celf1, Cep126, Champ1, Chml, Chrna1, Chrnb1, Cnih1, Col6a1, Col6a2, Crk, Ctsf, Ctxn1, Cubn, Cyb5b, Cyp20a1, Dcaf6, Dctn1, Dennd5a, Depdc5, Dhcr24, Dhrs1, Diras2, Edil3, Efcab5, Entrep3,
Extl2, Ezh2, F2r, Fam135a, Fam149a, Fasn, Faxc, Fcer1a, Fkbp5, Flnc, Galnt1, Gan, Gap43, Gapvd1, Gatad1, Gcsh, Gk2, GM10038, Gm10182, Gm10243, Gm13341, Gm13841, GM43796, Gm6863, Gm8210,
Gm9385, Gnpat, Gprin1, Hdac1-ps, Hook3, Hs2st1, Hsd17b4, Iars2, Igdcc4, Ikzf5, Il17d, Immt, Ipo5, Irf2bpl, Itga10, Jph1, Kcnh2, Kif1b, Kpnb1, Lancl3, Lect2, Lin7c, Lpar1, Lrp3, Lrrc1,
Lrrc20, Lrrc8b, Maob, Map1b, Marchf8, Med18, Memo1, Mertk, Metap1, Mex3b, Mfge8, Mfn1, Mllt1, Mmgt1, Mmrn1, Morc4, Mrgprx2, Msantd4, Myo5a, Myocd, Myrip, Naa11, Naa15, Ndp, Nf2,
Nipa1, Nipsnap2, Nlgn1, Nlk, Npdc1, Nrk, Nubpl, Nudt12, Nup205, Obsl1, Ocrl, Otud6b, Pbrm1, Pcbp4, Pcgf3, Pcyox1, Pdf, Pdha1, Pfas, Phf20, Phldb1, Phtf2, Pik3r1, Pitpnb, Pitrm1,
Plpp1, Pofut1, Pogk, Polr1b, Polr3g, Pou6f2, Pprc1, Prkaa2, Prmt7, Psme4, Tns1, Qki, Rab4a, Rad18, Rbm28, Rbpms2, Rdx, Reck, Reep1, Reep5, Reln, Rftn2, Ric3, Rims2, Rpl35a-ps2,
Rpl35a-ps3, Rpl35a-ps4, Rpl35a-ps6, Rrn3, Rtl9, Sacs, Sae1, Sanbr, Sbf2, Sccpdh, Sema3d, Sema6d, Sepsecs, Sgtb, Sh2b3, Slc25a23, Slc25a40, Slc35b4, Slc37a3, Slc38a9, Smad5, Smo, Speer4d, Srpx2, Ssh2,
Ssx2ip, St3gal5, Stk36, Stradb, Sync, Sytl4, Tada2b, Tcf7l1, Tdrd9, Tead2, Tes, Thsd7a, Tigar, Tlcd4, Tm7sf3, Tma7-ps, Tmem109, Tnpo3, Tom1l1, Tspan6, Ttc12, Ttll4, Tubb6, Tyro3, Ubash3b,
Ube2o, Ube2ql1, Ube2r2, Ube3a, Ubqln2, Ubr1, Urb2, Usp10, Usp45, Usp46, Vcl, Vim, Vwa8, Xrcc5, Zbtb10, Zbtb16, Zbtb20, Zc3h12c, Zc3hav1l, Zfp37, Zfp518b, Zfp575, Zfp664, Zfp960, Zfyve21

Down-regulated or lower (250):
Pilra, Tmem258, Prickle2, Slc46a3, H2-Q1, Isg15, Tap2, Tmem255a, Lysmd2, Mocos, Irf9, Pml, Isg20, Ccrl2, Ppef2, Nostrin, Inmt, H2-T27, Mical1, Stat2, Oas1g, Atf3, Apol7a, Septin4, Angpt1,
Scfd1, Ulk3, Nebl, Fhip1b, Trpm6, Acod1, Ubb, Ntaq1, Mapkapk3, Aldoc, AI467606, Ifi44, Iigp1, Lpar6, Ifih1, Pcdh12, Csf3r, Gbp3, Lxn, Nmi, Lacc1, Herc6, Gm12250, Gm16042, Kcnk7,
H2-Q4, Phf11d, Dtx3l, Gm45062, Gsdmd, Vwa1, Slfn8, Batf2, Pecam1, Tgm2, Oasl2, Irf7, Tgtp1, Or2v1, Psme1, H2-T24, Ildr2, Lgals9, B2m, Pced1a, She, H2-T5, H2-K2, Nppc, H2-T7,
Helz2, Rpl35a, Rab20, Irgm2, Pcdh1, Clec2e, Sox18, Ifi47, Wfdc18, Arhgef26, Pianp, Rnaset2a, Sp140, C1qtnf9, Rnf213, H2-K1, Tap1, Ifi211, Apol9b, Fam167b, H2-T10, Parp14, Uba7, Sh2d3c, Ifit1,
GM17732, Pef1, Ndufa12, Hacd2, Parp9, Ifit2, Esm1, Fzd7, Atp1a3, 1600014C10Rik, Gvin-ps4, Bst2, Trib3, Trim34b, Parp10, Scarf1, Tor3a, Usp18, Col11a2, Cxcl10, Parp12, Gvin1, Ccdc88b, H2-T13, Mmrn2,
Ifitm3, Sh3tc2, Gbp6, Trim34a, Cxcl11, H2-Q10, Trafd1, Rps6ka4, Keap1, Xaf1, Oasl1, Iigp1c, Oas3, Ifit3b, Gvin2, Sp100, Gbp9, Rtp4, Cadm2, Gm5970, Erap1, Misp, Mx1, Sqor, Plekhg1,
Plac8, Irak2, Adgrf5, Cmpk2, Kif5c, Rarres1, H2-Q5, Nlrc5, Crot, Sp140l2, Magoh, Fah, Mfng, Pstpip2, Ddx60, Clca2, Gm4779, Zbp1, Oas1a, Ptger2, Gvin5, Bax, Irgm1, Ecscr, Igtp,
Endou, Gm15821, Il16, Htr5b, Pim1, Cacna2d4, Trim30a, Krt76, Mylk, Ripk3, Plekha7, Ifit3, Adar, Il12rb1, Stap2, Upk3bl, Chad, Gapdh, H2-Q7, Ifi204, Mx2, Rbp1, Sybu, Ddit3, Atp9a,
Icam2, Psmb8, Pkp1, Gm8815, H2-Q6, Pla2g4c, Dhx58, Cox4i2, Apol9a, Rnf114, Emcn, Majin, Gvin-ps3, Rsad2, Ube2l6, Plekha2, Stat1, Gbp5, H2-D1, Casp3, Ptpn2, Irf1, Tafa2, H2-Q2, Capns2,
D030056L22Rik, Gm17334, Pdgfb, Celsr1, Cstb, Tnfrsf1b, Psmb9, Tspo, Snrpb2, Hdgfl3, Uaca, Trim14, Ifi208, Oas1b, Slc15a3, Tcam1, Or1o4, Gm614, Ifit1bl1, AI607873, Tox2, Wnt11, Spink10, Entpd1, Oas1c
